# Cabozantinib (S-malate)_Hs 766T

Organism: Homo sapiens
Source: Harmonizome dataset Tahoe Therapeutics Tahoe 100M Perturbation Atlas
Set type: drug perturbation
Association: gene-drug perturbation associations by differential expression of gene following drug perturbation
Measurement: gene expression by RNA-seq

Cabozantinib (S-malate) perturbation in Hs 766T cell line (Tahoe Therapeutics)

Increased expression (100):
CLU, TRIO, FOXP1, SMAD3, MBNL1, AOPEP, PDE4D, KIAA1217, RICTOR, OGA, CEMIP, PRELID2, SLC5A3, DSCAM, ARHGAP29, NCOA3, BLCAP, MBNL2, MYOF, CAMK2D, NAV2, UBE2H, SRRM2, RERE, OSBPL6,
NFAT5, DST, RNF19B, KDM6A, ARFGEF2, NAMPT, H1-0, NR3C1, AHNAK, MEF2A, EIF1, B2M, ANKRD10, ITCH, PTPN13, LGR4, NFATC2, CDKN2A, DIDO1, ANKRD33B, RNF145, SCD, RB1CC1, NHS, MRPS6,
NEK7, SBF2, HELZ, HYCC2, DSTN, SLC45A4, PHF21A, HP1BP3, NRG1, MYH9, CUL4B, SOD2, PODXL, SH3PXD2A, LUC7L3, FLNA, CLDN1, YBX3, LOC112694756, ZNF292, OGT, ITGB8, NAB1, JAK1, EFNA5,
EEF1A1, HLA-E, CD9, ITM2B, FAM3C, PRSS23, B4GALT5, GRB10, HNRNPU, RIN2, POLR2A, SETBP1, ACSS2, CD44, CTNNA1, PCCA, ARHGAP12, CLEC1B, DENND4C, ARHGAP21, CAMK1D, GBP2, RAD21, PLEKHA1, LIFR

Decreased expression (100):
TIMP3 SLC35F3 NDRG1 CD55 ALCAM IL1RAPL1 FLNB POTEF ANO1 HIVEP3 MTSS1 RASAL2 PHLDB2 ADAMTS6 PALM2AKAP2 LAMC2 FUT8 F3 CDK6 EMP1 KCNMA1 STC1 DDX60L SAMD9 EZR
CALU HSP90AA1 LDHA TSC22D1 EGR1 FOSL1 DPYD GBE1 RABGEF1 DKK1 CALB1 HERC4 HM13 ADAMTS16 MBOAT2 S100A10 MMP14 RALY YWHAB S100A11 KCNK1 TPM4 SRGAP1 CAP1 RRBP1
LMO7 ZFP36L1 FTL LUZP1 NRCAM RCOR1 ST3GAL6 LRRFIP1 THBD IFI6 AMOTL1 TAX1BP1 CSMD2 TXNRD1 ABL2 ANGPTL4 ACTN4 LAMB3 HSP90B1 ATP1B1 MICAL2 SIPA1L3 ANXA5 EHF GNB1
CSNK1E PSMA7 HMGA2 FBXO11 ZSWIM6 RAB7A SPINK5 CDCP1 FRMD5 MPRIP DNAJA1 THSD4 DOCK5 VDAC1 HSPA5 IFI44L STAT1 TPM3 ABLIM3 CYSTM1 SEC24A MYO10 DCBLD2 CSTB PTP4A2
